CPC014 SKB 24H-s8822-10.0
Homo sapiens, Enrichr library LINCS L1000 Chem Pert

Set type: genes differentially expressed after treatment with a drug or compound
Resource: https://clue.io/

Up-regulated or higher (30):
- ACAT2 (acetyl-CoA acetyltransferase 2)
- AGER (advanced glycosylation end-product specific receptor)
- ALMS1 (ALMS1 centrosome and basal body associated protein)
- ALOX5AP (arachidonate 5-lipoxygenase activating protein)
- ASAP3 (ArfGAP with SH3 domain, ankyrin repeat and PH domain 3)
- ATP2B2 (ATPase plasma membrane Ca2+ transporting 2)
- ATP6V0E1 (ATPase H+ transporting V0 subunit e1)
- CHIC2 (cysteine rich hydrophobic domain 2)
- CPNE3 (copine 3)
- CYP1A2 (cytochrome P450 family 1 subfamily A member 2)
- DDB2 (damage specific DNA binding protein 2)
- DKC1 (dyskerin pseudouridine synthase 1)
- DUSP7 (dual specificity phosphatase 7)
- EIF4EBP1 (eukaryotic translation initiation factor 4E binding protein 1)
- FAH (fumarylacetoacetate hydrolase)
- FAM53B (family with sequence similarity 53 member B)
- FOXG1 (forkhead box G1)
- FZR1 (fizzy and cell division cycle 20 related 1)
- IKBKB (inhibitor of nuclear factor kappa B kinase subunit beta)
- ITGA8 (integrin subunit alpha 8)
- KYAT3 (kynurenine aminotransferase 3)
- NPEPL1 (aminopeptidase like 1)
- NPRL2 (NPR2 like, GATOR1 complex subunit)
- PMM2 (phosphomannomutase 2)
- REEP4 (receptor accessory protein 4)
- RREB1 (ras responsive element binding protein 1)
- STX1A (syntaxin 1A)
- TNFRSF11B (TNF receptor superfamily member 11b)
- WDR7 (WD repeat domain 7)
- XK (X-linked Kx blood group antigen, Kell and VPS13A binding protein)

Down-regulated or lower (31):
- ADCK2 (aarF domain containing kinase 2)
- ADD3 (adducin 3)
- AKT1 (AKT serine/threonine kinase 1)
- AMDHD2 (amidohydrolase domain containing 2)
- ARHGAP33 (Rho GTPase activating protein 33)
- ATP6V0A1 (ATPase H+ transporting V0 subunit a1)
- B9D2 (B9 domain containing 2)
- BABAM2 (BRISC and BRCA1 A complex member 2)
- BHMT (betaine--homocysteine S-methyltransferase)
- BLCAP (BLCAP apoptosis inducing factor)
- BMAL1 (basic helix-loop-helix ARNT like 1)
- CCL11 (C-C motif chemokine ligand 11)
- CD86 (CD86 molecule)
- CDKN2D (cyclin dependent kinase inhibitor 2D)
- DCAF11 (DDB1 and CUL4 associated factor 11)
- DMAC2 (distal membrane arm assembly component 2)
- FAIM (Fas apoptotic inhibitory molecule)
- GGA2 (golgi associated, gamma adaptin ear containing, ARF binding protein 2)
- IFNA2 (interferon alpha 2)
- KIF15 (kinesin family member 15)
- LINC00472 (long independently transcribed non-coding RNA 472)
- NFIB (nuclear factor I B)
- PAX4 (paired box 4)
- POP4 (POP4 ribonuclease P/MRP subunit)
- PPARG (peroxisome proliferator activated receptor gamma)
- PPP4C (protein phosphatase 4 catalytic subunit)
- PRKAG2 (protein kinase AMP-activated non-catalytic subunit gamma 2)
- PUM2 (pumilio RNA binding family member 2)
- SLC25A4 (solute carrier family 25 member 4)
- SLC5A6 (solute carrier family 5 member 6)
- SPAG7 (sperm associated antigen 7)
